Set: PSG7
Species: Homo sapiens
Database: Harmonizome dataset LINCS L1000 CMAP CRISPR Knockout Consensus Signatures
Description: pregnancy specific beta-1-glycoprotein 7 (NCBI Entrez Gene Database, 5676)
Link: https://ncbi.nlm.nih.gov/gene/5676
Set type: gene perturbation
Association: gene-gene associations by differential expression of gene A following perturbation of gene B
Measurement: gene expression by L1000 assay

Increased expression (249):
PLAAT3, MMP7, LCN2, HOXC6, TFPI2, HSPA1A, MMP1, G0S2, KRT7, PAN2, COMP, VTCN1, CFB, NEAT1, AGR2, AEBP1, GREM1, TOB1, ZBTB18, HMOX1, INHBA, TPSAB1, STK26, COL16A1, AMIGO2,
DDAH1, DPP4, SYNE3, HMGCS1, EPCAM, SLC38A1, BTG2, TSPYL5, ALOX5, MYO6, ARHGAP29, DACH1, GNAS, SPOCK1, PCP4, NNMT, SKIC2, IGF1R, DEPTOR, SMAD7, SLC2A6, LGR5, SPINK1, MICAL2, LYN,
SLC20A1, GPNMB, DACT1, BICC1, MACROD1, PTK2B, BASP1, MOK, OLFM4, TMPRSS4, S100A4, COL10A1, GNG11, YBX3, CTBP2, ELF3, EML3, CDR2L, SFRP4, CCN2, SYNE1, FBLN2, DPEP1, KIAA0930, DPYSL2,
HTRA1, CCNA2, KRT19, SNRNP70, CEL, PLAAT4, CLDN3, CD9, RAP1GAP2, BRD2, SIM2, DEGS1, PLXNC1, TMC5, SLC19A2, ADAMTS1, ATG2A, PPP3CA, QPCT, GDF15, CLGN, PXDC1, CXCL14, CRISPLD2, TWIST1,
MXRA5, OSR2, GOLGA8A, WTAP, VPS13C, ASPN, GAREM1, BGN, TGFB1I1, CYP1B1, ELF5, PDLIM4, BIK, TGFBI, GADD45A, PTP4A2, H2BC12, MIR22HG, JMJD6, MYC, S100A11, STK38, SLC7A8, CAMKK2, NKX3-1,
ENC1, EFHD2, RIN2, ADIRF, ADCY9, HOXC10, ARGLU1, CCND3, PDZRN3, FARP1, CLCN7, HSPA6, ZNF423, LTBP2, LMCD1, NDUFV1, GOLIM4, PLAAT1, BLNK, NUPR1, GAS1, CAPN3, TXLNA, TUFT1, GNA11,
CAPN1, PHF1, SLC35D1, ABHD2, PLEC, REXO2, H1-0, GAS6, VPREB3, ASS1, PDGFRA, SCG5, VAV3, KRT23, MUC1, PIEZO1, LIPG, HIP1R, NOTCH2NLA, DCN, RABEP2, DDX3X, NPEPL1, RTN3, PDGFRL,
APOD, PPP1R14B, DUSP7, MTCL1, KRT14, LRRC15, OSBPL10, PARP8, MAZ, CALB1, ACSL3, IL1R1, SYNM, MBL2, CAVIN3, UCP2, PROCR, POU2AF1, PITX3, IRS1, CDC42EP3, SPON2, ENGASE, CAPN2, CDK5RAP3,
KLF13, INPPL1, INPP4B, TNK2, BHLHE41, ARHGEF18, HAUS3, PHYH, PLA1A, TPPP3, PDGFA, SCPEP1, KRAS, TM4SF1, PGGHG, ATP1B1, MAPK8IP3, SIX1, GARS1, KLK3, RRS1, GALNT3, ACSL1, AAMDC, ANPEP,
ITGBL1, KLK2, SQSTM1, VEGFC, SC5D, PRSS3, SMS, VIM, EFNB2, PLXND1, FADS1, PROM1, ENTPD4, WDR45, ZFPM2, SH3TC1, PLS3, VPS51, AMOTL2, CLDN4, RAG1, SUGP2, NID2, CTSK

Decreased expression (249):
COG7, ALOX5AP, FCGBP, LITAF, S100A7, ITM2A, CD40, STAT3, TRMT2B, CA2, KYNU, SELENOP, ENPP2, HOPX, UQCRC2, MPHOSPH8, CAMK2N1, AKR1B10, ABCG2, A2M, KRT13, RPS5, OLFM1, PDE4B, SPINK5,
TACC1, GAPDH, PBX1, ENO2, CLCA4, PGAM1, ALDH1A2, LAMP3, NDN, MAGT1, TARBP1, SPARCL1, METRN, ADAT1, RGCC, FABP7, PHACTR4, SERPINB3, RGS1, MAN2A1, DMD, ATG5, STOM, HACD3, RNF125,
S100B, CPE, GIMAP4, RHOH, SPRED2, HPGD, CST7, YIPF5, GALNT12, PCSK1, LAPTM4B, TGFBR2, SLC16A1, TRAF1, RHOA, HILPDA, GNA13, BEX3, RMND1, MEN1, DHTKD1, PTPRZ1, COPA, LY6D, COG5,
PITPNC1, DHRS3, SLA, PLP1, EDN3, MAL, SNX10, GASK1B, TNFSF10, CAV2, TFPI, GATC, CCR7, KIFAP3, TAF9B, PJA2, C1QA, ENTPD1, COMMD10, ITIH2, PLIN3, APEX1, EXOC5, TAL1, NQO2,
GPR65, IGFBP2, RBBP4, CD69, NES, ATP6V1D, SLC17A5, BEX1, NLRP2, EDNRB, SNCAIP, ENO1, SET, KIF20A, CASC3, P2RY14, HSPD1, RSL1D1, CAVIN2, NRN1, LAPTM5, F2R, CLCA1, EEF1A2, ADORA2B,
AIM2, EHBP1, GPR171, CTNNB1, PCK1, SPINK2, SERPINB9, RBMX, AHCYL2, SNX11, ITGA6, GDI2, DLK1, PEA15, IL10RB, ELL2, GTF2H2B, SERPINB4, CD200, FGFR3, RAMP3, DAZAP2, ETFB, KIF3B, SRSF1,
FXYD6, WFDC1, PRKCQ, ASH2L, NUDT21, NPIPB3, CREM, ERGIC3, GNAQ, EPAS1, ENSA, AK4, KIF5C, GPM6A, TCTA, ALDH9A1, NDFIP1, SELL, LARS1, ACOX2, MS4A12, CCNB1IP1, BFAR, MSX1, GYPC,
ABLIM1, RNASE6, LMO3, GIMAP5, ELAVL1, GINS4, SRC, ME2, SF3B3, PIP4K2B, PRMT1, CSRP3, GLTP, CD34, MED6, ETHE1, PI3, HSPA4, CD59, GART, TANK, CD93, MALL, KLRB1, NPM1,
TMEM230, SPRR3, PTPN22, SYNGR3, UBE2G2, PADI2, DENND4C, LCP2, ADPRM, DCHS1, SKAP2, PHB2, PRKCH, MREG, SELE, CLDND1, GPR18, ALDH5A1, HBB, ZFYVE21, DHRS11, IVNS1ABP, GPI, HAUS4, CASP2,
DFFA, NR4A3, ARPC5, PGD, TCTN3, ACTB, GPR183, IFITM1, DCAF10, LYRM2, ALDH18A1, LIMA1, HMGN1, SLC6A8, HAL, CAV1, DNASE1L3, SLC9D1, ABCA6, IL2RB, MRPL39, OGFOD1, RNF14, YIPF6
